# BRD-K61250553_-666_MCF7_6.0_h_10.0_um

Organism: Homo sapiens
Source: Harmonizome dataset LINCS L1000 CMAP Signatures of Differentially Expressed Genes for Small Molecules
Set type: small molecule perturbation
Association: gene-small molecule associations by differential expression of gene following small molecule perturbation
Measurement: gene expression by L1000 assay

Increased expression (47):
1060P11.3, ACSL3, AK1, ALDH2, CA2, CD24, CDKN1C, CEP57, CHAC1, CLU, CYP51A1, DDIT4, DEPTOR, DSG1, DUSP1, FADS1, FAM30A, FLG, FOLR1, FTH1, G0S2, GAL, GAS1, GATA6, GPX3,
HSD11B1, IGF2BP2, INSIG1, KCNE4, LDLR, MAP7, ME1, MINDY1, MMP3, MSMO1, NEFH, NSDHL, PDCD4, PDZK1, SCD, SH3BP4, SLC2A6, SLC38A1, SLC43A3, TFPI, TNFAIP6, TNS1

Decreased expression (21):
CEACAM6 ID1 TUSC3 MGP RGS4 TFPI2 NETO2 ACTA2 PRAME ENC1 OLFM4 FGG IL1RAP MAGEA3 LPAR6 ACTG2 KAT6B LCN2 DKK1 POSTN POLG2
